Genes Down-Regulated In Htt-N171-19Q Changed Genes In Rat Striatal Neurons GSE1918
Mus musculus, Enrichr library HDSigDB Mouse 2021

Study: GSE1918
Set type: gene signatures collected for Huntington's disease research
Resource: https://www.hdinhd.org/

Genes (13):
Ahnak, Angptl4, Cartpt, Igsf1, Impact, Kctd13, Lmo4, Maob, Marcks, Mbp, Tcap, Tesl2, Thrsp
